Organism: Homo sapiens
Source: Enrichr library LINCS L1000 Chem Pert
Set type: genes differentially expressed after treatment with a drug or compound
Resource: https://clue.io/

Up-regulated or higher (3):
COL1A2, DDX10, DUSP5

Down-regulated or lower (5):
- THBS1 (thrombospondin 1)
- TSPYL5 (TSPY like 5)
- MYLK (myosin light chain kinase)
- HMOX1 (heme oxygenase 1)
- DACH1 (dachshund family transcription factor 1)

Gene list: LJP009 A549 24H-GDC-0879-3.33
